Set: CAV3_KO_GDS3533_17_mouse_mammary glands
Species: Mus musculus (genes given as human orthologs)
Database: Harmonizome dataset GEO Signatures of Differentially Expressed Genes for Gene Perturbations
Study: GDS3533
Link: http://www.ncbi.nlm.nih.gov/geo/query/acc.cgi?acc=GDS3533
Set type: gene perturbation
Association: gene-gene associations by differential expression of gene A following perturbation of gene B
Measurement: gene expression by microarray

Increased expression (253):
ABHD17C, ABRA, ACBD7, ACTR1A, AMDHD1, AMN, AP1M2, APOLD1, ARFRP1, ASXL2, ATL3, ATP12A, ATP13A4, ATP1A4, ATP2C2, ATP6V1C2, BAIAP2L1, BCL2L15, BDH1, BEST1, BICDL2, BLOC1S3, BPTF, CA2, CA6,
CA7, CALCR, CALML3, CAMSAP3, CASZ1, CBLN3, CCN1, CD14, CDHR2, CEL, CEP95, CGN, CHD6, CHMP1A, CHRDL2, CHRM4, CISH, CITED4, CLDN7, CLDN8, CLN3, COL9A1, CRABP2, CRACDL, CRYBB2,
CSN2, CSN3, DIDO1, DLK1, DNAJC1, DPH1, DPH5, DUSP4, DVL1, DYRK3, EARS2, EHF, EIF4A3, ELOA, ESPN, ESRP1, ETV6, FADS2, FAM111A, FAM3C, FBXO27, FGD4, FGF3, FKBP11, FMO3,
FOLR1, FOS, FOXC1, FOXH1, FOXS1, FUT8, GALNT18, GGA1, GJB2, GJB6, GLDC, GOT1, GRHL1, GRID1, GTF2A2, HACD1, HAND1, HES5, HHIPL2, HMGCS1, HSD17B6, ID4, IGFALS, IGFBP2, IGSF5,
IL21, INTS6L, IRS2, IRX2, IRX3, ITGA5, ITGB8, KCNIP4, KCNK1, KCNN4, KHDRBS3, KIRREL1, KLC3, KLF11, KLHL33, KLK3, KRT15, KRT73, KRT83, LALBA, LAMA1, LAMB3, LBP, LIPM, LMNA,
LONP1, LONRF2, LOXL3, LPO, LRRC72, MACO1, MAL2, MAP2K4, MARVELD2, MED27, MEST, MIB2, MICALL1, MIEN1, MRPL9, MTMR1, MTMR11, MUC15, MYC, MYO18B, MYO5C, NCOA5, NEDD4L, NEK4, NFE2L3,
NHLRC3, NKX3-2, NNAT, NOL4, NOTUM, NOXO1, NPR3, NTN5, NUCB2, OGFRL1, OLAH, PARD6B, PCLO, PDCD5, PHLDA1, PI4KB, PIGR, PLAA, PLCXD2, PLSCR1, PPP3R1, PPP6R3, PRND, PRRC2A, PRSS37,
PRSS8, PTGER2, PYCR1, RAB11B, RAB4A, RAB5A, RBP1, RC3H1, REM1, RHOQ, RNASE1, RPL17, RPUSD2, RSPO1, RTKN, SAA1, SCN8A, SERTAD3, SFTPD, SH3YL1, SHISA2, SLC15A2, SLC16A12, SLC25A15, SLC28A3,
SLC2A9, SLC34A2, SLC39A4, SLC39A8, SLC5A1, SLC5A8, SLC5A9, SLC7A5, SMPDL3B, SNTB2, SNX12, SOCS4, SOWAHB, SOX3, SPINK5, ST14, STAP2, STMND1, STRC, STX16, STX19, SYT9, TC2N, TCAF2, TCEANC2,
TET3, TFAP2C, TFEC, TGFB2, THBS1, TICAM1, TJP3, TMC4, TMEM161B, TMPRSS13, TMX1, TNC, TNFSF11, TPRKB, TSHZ3, TTLL6, TTPA, TUT1, UBD, VDR, VSTM5, WNK4, WNT5B, ZNF2, ZNF239,
ZNF563, ZNRF3, ZRANB1

Decreased expression (210):
ARHGEF7, MDGA2, TAFA4, NEB, CYP2B6, GOLGA2, PIGA, GYS2, TNNC2, AGT, UPK3A, TMEM94, PPP1R3C, TRAPPC2L, TENT4B, MED8, WFDC2, TLK2, HK2, ZDHHC4, GIPC2, PPP1R1A, ZNF691, ITIH2, CASP3,
NSUN6, ENO3, ASPNAT, NRAP, SPOCK3, ZIK1, GSTA3, IFIT1B, CCDC88A, CEP63, HAO1, PTGS1, KCNJ6, GRSF1, ESCO1, IDO1, DOK4, MID1IP1, ANKRD54, PTGDS, IRF7, SLC15A4, MYL11, HEY2, RNF186,
PPARGC1A, FSCN1, ASPG, MSC, UCP1, MAPK10, TBX1, SNAI3, WAPL, MYH4, TMPRSS2, GCK, NAP1L5, RALGAPA2, CPEB2, CDK5R1, DGCR8, MYORG, AMTN, ARHGAP1, TSLP, MYOG, IL24, SLC38A9, CRYM,
CPAP, DRD1, ALDH7A1, CRYBB1, SUMO3, BCAR1, GUCY1A1, PIR, CDH3, CAMK4, TTN, USP18, ACSM3, INTS2, LRRC69, HPD, LMOD3, KCNA5, CNBP, ALDH1L1, PCNX2, CIMIP2A, CLDND2, ZMIZ1, SLC2A4,
RER1, ATP2A1, ADTRP, CNNM3, HEATR6, METTL17, RIPK3, TMEM252, LY6D, GALNT1, UBA6, TNNI2, PYGM, FAR2, BCL6, DDX19B, CAV3, CTH, LIPG, SUZ12, CD207, ACCSL, SFT2D1, AQP5, RARRES1,
TRPC6, ING1, PCDHB4, RALGPS1, ELOVL3, GPN2, GARIN5A, MYOT, ACTA1, CLIC6, FMNL2, TBC1D5, CNOT10, VCAN, MMD2, MGARP, PSMG2, MPP3, HSBP1, PHTF2, FXYD7, UCN, DYDC1, MECR, BTBD17,
WDR33, RAB10, OAS2, GARRE1, MYBPC2, DUOXA2, MYH2, MXD3, ZC3H10, PPP1R3B, SLC22A6, RASGEF1C, TUBA8, CEP57L1, ZNF462, FAM135A, TRIM36, TNNT3, PON1, ABCC8, RYR1, EFNB2, STC2, DNASE2B, B3GAT1,
CAPN12, PROM1, DMRT2, SLC2A5, SLC35G6, MYH1, FOXA1, LYRM1, SAMD11, GCSH, PRTN3, IFT27, GPR143, MRPL41, IFIT3, FOXI1, UBE2N, SLC12A2, ASPA, SPRR1A, FGB, MLXIPL, ZNF580, LZTFL1, SLC35A5,
WDR4, AAR2, OLFM4, AJAP1, STIMATE-MUSTN1, PNN, SUGT1, PIANP, MDN1, SLC60A2
